Organism: Homo sapiens
Source: Enrichr library L1000 Kinase and GPCR Perturbations
Set type: genes differentially expressed after knockdown, knockout, mutation or overexpression of the named gene
Resource: https://clue.io/

Up-regulated or higher (300):
ZBP1 ZFR2 RHBDF2 TIMP2 ERCC5 BMS1 MSI1 HS6ST1 WRNIP1 LSM7 WNT6 LOC100288594 RREB1 PDIA2 GAL3ST4 GJA3 PIK3CG ANKMY1 LOC100130741 TFAP4 ELOA2 ADAM18 MUSK AVP NEU3
ZCCHC14 SYT12 PODXL2 GRTP1 RASSF7 BRF1 DLGAP4 NEU2 SPATA6L ZNF358 SLC1A6 FOXL1 JPH3 IQCE ADAM22 TSKS PRDM10 HNF4A GBX1 JAKMIP2 TAX1BP1 PLEKHG3 NENF SLC4A10 ADGRG3
KLHL29 PIWIL2 ADAMTS20 MAST1 ADRA1D FBXW4P1 SCN2B SEC63 FAM182A HUNK ZNF692 KIFC3 LYZL6 KIF5C LMTK2 JPH2 MRPL44 SQOR DENND6B P2RX6 TLE4 LOC729164 GPR45 IFITM3 FAM66D
RTCA NRXN1 MLL4 AFF4 NEUROG3 PKD2L1 FRMD4B ELL PAX3 WT1-AS IKZF4 PDGFB TMEM151B IFNA6 BAZ2A ZNF771 FSCN2 TRAV8-3 SLC6A2 KLHL11 JAK3 HS3ST1 LOC100294145 TNXB KCNIP2
PSEN2 AAK1 IL1R2 KTN1 ZNF484 RCE1 SH2D3A ADRB1 SLC4A5 ZNF335 CRACDL LIM2 TRAF3 SPIDR ATXN7L1 MAP2K2 ACOXL ZNF556 N4BP2L2-IT2 PRDM9 OR7E24 CRYGA KIT H2AC15 ZIC4
FOXO4 MC3R BCL2 TRMT9B CYP2A7P1 DELEC1 SFRP5 GJB3 HYDIN KCTD17 PLOD3 ID2B OPRK1 PTPN6 ERN1 TBX1 EBNA1BP2 IL23A KRT32 XRCC1 FAM90A1 BRD7P3 SLC12A9 KRTAP5-9 FUT3
DDX42 MCF2 PLEKHO2 RXFP3 FEM1B KCNC4 SLC25A42 LCOR OTOF ZNF654 RBM17 KCNAB3 PIK3CD TUBBP5 AVPR2 KSR1 TTLL5 NOS3 SLC16A7 PQBP1 FGF16 ALX3 FN3K MPIG6B SH3BP2
HESX1 MUC6 BEST1 SLC18A3 SLC22A17 OR7C1 POU3F2 GRIN1 KRT19P2 GMEB2 TP53I11 NISCH TTC38 MARK2 DOHH TCFL5 OCLM CCDC33 BICDL1 KCNC2 TCF20 JRK DRD3 PUS3 EVL
L3MBTL1 ADCYAP1R1 SLC2A8 UBXN1 CDH7 B3GNT3 RS1 SNW1 FXR2 LRRC42 KIF25-AS1 C22orf31 GABRA4 CRYGC PHLDB1 PLEKHH3 SLC23A2 IFNA10 GABRR1 CDH22 ALAS1 RPL19 CDK5R1 TMEM120B FER1L4
KRT85 HCRT CALY SCAND2P TIMM23 HS3ST3B1 CASP10 TUBA1B LOC730227 HPS1 LPAR2 SULT4A1 RPS6KA6 AICDA MAU2 MAP3K11 IBSP ZNF460 RRP9 COPS7A FLJ13224 PSG11 GPR162 APOBR PAFAH1B2
RORB VPS16 BOK ZNF280B TRMT61A NRIP2 ZNF355P FAM110D ZNF337 H4C7 KIR2DL4 KLF17P1 KIR2DL1 KIAA1654 RUNX2 ADGRF1 MGAT3 ZNF710 ABL1 OR2F2 MTNR1A ACVR1B PDE7B PRDM16 SLC66A3
IL36G TRAF2 CIITA TRGV5 POLR2A CCR7 C14ORF56 LINC01558 ADAM30 HPSE2 GNAT1 CRYBB3 PIWIL1 TUBA8 NCLN KLK14 VCPIP1 CDH4 DDR1-DT RFX3 AVPR1B BORCS8 CHERP OPRD1 HCRTR1

Down-regulated or lower (300):
ACSS3, ADAM12, ADAMTS8, AHI1, AKAP5, ANGPT4, ANKRD26, ANP32CP, AP4S1, APOL5, APPL1, ARMC8, ARSB, ATP2C1, B3GALT1, BBS7, BBS9, BCKDHB, BLTP1, BLTP3B, BPY2, BRS3, BTG4, C10orf95, C22orf46P,
C2CD5, CAPN10, CARF, CASP6, CATR1, CCDC144A, CCDC177, CCDC25, CCND3, CCSER2, CD28, CDK4, CDK5RAP2, CDY1, CENPM, CEP104, CEP41, CEP70, CERNA1, CHRM2, CIAO1, CLK3, CNKSR2, CNOT3, CNOT9,
COL4A3, CPLANE2, CPT2, CRHR2, CRX, CSTF1, CYB5R4, CYSLTR2, DAZAP2, DCAF15, DEDD, DHRS12, DIAPH2-AS1, DMC1, DMXL1, DNAJC6, DSCC1, DTX2P1-UPK3BP1-PMS2P11, DUS2, EHMT1, EIF4E2, EIF4G3, ELAC1, ELOVL6, EMC9,
ENOX2, EPB41L2, EPB41L5, EPM2A, ERCC8, ERI2, EXOSC2, FAABTP, FAF2, FAM114A2, FAM149B1, FGF22, FGF5, FGF6, FLJ21369, FOXN3-AS2, FRS3, GATB, GATC, GDAP2, GGA3, GNAT2, GP2, GPR107, GPR75,
GRSF1, GTF2A2, GTPBP8, GUSBP11, HEXA-AS1, HHLA1, HIVEP3, HOXA6, HOXD1, HR44, HUS1, IBTK, IDS, IFNA14, IFNA21, IFNA4, IFNA5, IFT20, IGLV6-57, INTS7, IQSEC2, IRGC, KAT8, KHDRBS2, KIAA0509,
KIR3DX1, KLF8, KNOP1, KPNA1, KRTAP9-9, LDAH, LIG3, LINC00474, LINC00574, LINC01587, LOC100093698, LOC100131532, LOC100507164, LOC57399, LRAT, MAGEB4, MAML3, MAN1A2, MAPK8, MATCAP2, MBL1P, MILR1, MKLN1, MLST8, MOCS2,
MPP2, MRPS14, MRPS34, MS4A2, MSN, MYCBP, MZF1, NAA80, NADK, NBR2, NF2, NFYB, NKIRAS2, NOL12, NOX3, NPAS3, NPHP1, NPRL3, NPY2R, NSUN7, NTNG1, NUP85, NYX, ONECUT1, OR10J1,
OR12D3, OR1G1, OR2J3, OSBPL7, PARVA, PATZ1, PCDHB17P, PDE6C, PFN1, PGAM1, PGP, PGRMC1, PHEX, PIK3C3, PMF1, PMS2P4, POLDIP2, POLM, PPARA, PPBPP2, PPIA, PRAMEF10, PRDM5, PRKAA2, PRKACA,
PRKG1, PRLR, PRORP, PRY, PSMD5, PSME3IP1, PTBP1, PTPN21, RAB11B, RAB11FIP3, RAB26, RALGAPA1, RBM8A, RBMY2FP, RBP3, RECQL5, RFC2, RHOV, RNF5, RPL18, RPL24, RPL27, RPL32, RPL37, RPL7A,
RPL9, RPS14, RPS19, RPS23, RPS27A, RPS29, RPS4X, RPSA, RXRB, SBNO1, SCAI, SCFD1, SCN7A, SCRN3, SEC22A, SHMT1, SLC19A3, SLC2A11, SMAD5-AS1, SMG9, SNX13, SNX16, SOS2, SPAG7, SPAG8,
SPAM1, SPCS3, SPINT3, SRSF10, STAMBP, STAU2, STK11, STRADA, STRN3, STX2, SUZ12, TAAR3P, TADA2A, TAS2R13, TAS2R14, TAS2R16, TAS2R3, TECTA, TEK, TFG, THOC5, THRB, TIAM2, TIGD6, TMEM8B,
TMLHE, TOP3A, TPT1, TRABD, TRAPPC11, TRPC4, TSPAN2, TSR3, TTC22, TTTY2, UBA5, UBE2D4, UCHL5, USH2A, USP49, VHL, WWOX, XRCC6, YME1L1, ZCCHC4, ZER1, ZHX3, ZKSCAN3, ZNF81, ZNF816

Gene list: RARA knockdown 96h A375
